Organism: Homo sapiens
Source: Enrichr library Gene Perturbations from GEO
Set type: genes differentially expressed after knockdown, knockout, mutation or overexpression of the named gene
Resource: http://www.ncbi.nlm.nih.gov/geo/

Up-regulated or higher (353):
AADAC, AARS1, ABCB1, ABCD3, ACADSB, ACAT2, ACBD3, ACP1, ACSL4, ACSS3, ADD1, ADGRF3, ADI1, AFP, AGA, AGFG1, AHNAK, AIFM1, AIG1, ALDH1A1, ALDH2, AMBP, AMD1, ANKRD1, ANXA3,
ANXA4, ANXA5, AP1G1, APLP2, APOA2, APOH, ARL6IP1, ARMCX3, ARMCX6, ARPC3, ARSL, ASAH1, ASF1A, ASH2L, ATG4A, ATL3, ATP11B, ATP1A1, ATP2A2, ATP2B1, ATP5MG, ATP6V0A1, ATP6V1E1, AZIN1, BEX3,
BHMT2, BTG1, C1S, C6orf62, CAB39, CANX, CCNC, CCT6A, CD164, CDC6, CDH1, CDH17, CDK1, CENPI, CENPK, CENPN, CENPO, CHML, CHP1, CLDN6, CLTRN, COA1, COG4, COPB1, CORO1C,
CRIM1, CRYZ, CTSE, CUL4B, CYB5B, CYP51A1, DAB2, DAZAP2, DCUN1D4, DDX56, DHCR7, DPP3, DPP4, DSE, EBP, EFEMP1, EIF3M, ELOVL5, EMC3, ENTPD5, EPCAM, ERAP1, ERG28, ERH, EZR,
FAM199X, FAM91A1, FDFT1, FGA, FGB, FGG, FLNB, FN1, FUCA2, FZD5, GABARAPL2, GALC, GALNT4, GARS1, GCC2, GGH, GJA1, GLA, GLO1, GLUD2, GLUL, GMFB, GNPAT, GPAT3, GPC3,
GPC6, GPN3, GPR75-ASB3, GPRC5B, GPX2, H2AZ1, H2AZ2, HACD2, HACL1, HADHA, HADHB, HBS1L, HGD, HMGCR, HMGCS1, HNRNPA2B1, HNRNPH2, HNRNPK, HNRNPUL2, HP, HPGD, HPX, HSBP1, HSD17B11, HSDL1,
HSP90B1, HTATSF1, IDH1, IDI1, IL13RA1, INSIG1, IST1, ITGAV, ITIH2, JAK1, KLHL13, KLHL5, KMT5B, KPNA3, KRR1, LAMB1, LAMP2, LAPTM4A, LIFR, LIPC, LMAN2, LOC100996333, LOC728323, MAEA, MAP1B,
MAPKAPK5, MARS1, MBNL2, MBNL3, MDH1, ME2, MED13, METAP2, MGST2, MICAL2, MIR198, MMADHC, MMGT1, MORF4L2, MPC1, MRFAP1, MSMO1, MTTP, MUC13, MYL12B, MYL6, NAP1L1, NARS1, NDUFA1, NDUFC2,
NEDD1, NEU1, NIP7, NPC1, NRCAM, NT5E, NUCB2, NUP37, OAT, OSTC, PAH, PAPSS2, PAWR, PBK, PCMT1, PDLIM1, PGM3, PGRMC1, PHF6, PHGDH, PHLDA1, PIGU, PLAAT3, PLAC8, PLS3,
PLXNC1, PMP22, POLR2B, PPCS, PPP1CC, PPP3R1, PRDX3, PRKAR1A, PROM1, PRPS1, PSMA2, PSMA3, PSMA6, PSMC2, PSMD10, PSMD5, PSMD7, PSPH, PTCD3, PTP4A1, PTPN11, PWP1, PYGL, RAB10, RAB1A,
RAB21, RAB5A, RBM3, RBMX2, RELN, RFWD3, RHOA, RHOU, RNF128, RPL39, RPL6, RPL9, RPN2, RPS6KA3, RTCA, RTL8A, SAR1B, SARAF, SART3, SAT1, SCARNA7, SCGN, SCRN1, SEC22B, SEC23A,
SEC61A1, SEC61G, SEC63, SEL1L3, SELENOF, SERINC1, SERPINC1, SERPINE2, SERPINF1, SETD7, SF3B3, SF3B6, SGCB, SH3BGRL2, SKAP2, SLC16A10, SLC18B1, SLC19A3, SLC25A3, SLC25A5, SLC38A2, SLC7A11, SLC9A6, SMARCA1, SNORD30,
SPARC, SPINK1, SPP1, SQLE, SRP54, STAG2, STAT3, STEEP1, STK17A, STK26, STT3A, STX7, SUZ12, TAX1BP1, TBC1D15, TCEAL9, TES, TGFBI, TGIF1, THOC2, TM4SF1, TMBIM6, TMED10, TMED2, TMEM14A,
TMEM214, TMEM45B, TMEM59, TMEM97, TMPO, TMTC3, TMX1, TOP2A, TRAM1, TRIM31, TSPAN13, TSPAN15, TSPAN6, TSPAN7, TSPAN8, TXNRD1, UBE2A, UBE4A, UCA1, UGDH, UGP2, UGT2B4, USP46, VCAN, WDR1,
YKT6, ZDHHC9, ZMPSTE24

Down-regulated or lower (247):
ITM2B, XRCC6, ODC1, NPM1, C1QBP, PKM, FTL, MDK, SLC39A5, RPS4X, MRPL2, RPL23A, MAN1A1, CSNK2B, SOD1, H2AC18, NGRN, TF, RPS15, LDHA, NABP2, ATP5F1B, UIMC1, RN7SK, HMGA2,
SLC6A6, C3, RBP4, ATP5PD, RPL41P5, PSMD8, RPL8, ERLIN1, PCBD1, TUBB7P, PRMT1, TOP1, EIF5AL1, CAP1, NME1-NME2, TMA7, MRPS15, CDK4, UBC, NOLC1, UROS, RPS17, MARCKSL1, MPLKIP, ACTB,
LRP5, C19orf53, RPL12, PSMB6, CAPNS1, ALB, SRM, GAPDH, COPS6, PA2G4, SEPTIN11, HNRNPL, TRIR, ADAM9, POLR2E, TXN, RPL13A, MRPL36, TRMT112, H2AC20, CCT2, POLR2L, MIF, NBPF1, RPS8,
TUFM, RPS28, MIR194-2, IARS1, ACTG1, NAXE, PDIA4, PSMB2, PEG10, CNPY3, EEF2, SLC25A6, SLC7A2, CCL20, GC, KRTAP5-7, ZNF765, CYC1, TPI1, RPS2, TLE5, ENO1, GPX4, CALR, SCARNA17,
LOX, APOA1, CKB, ICAM1, KRT18, TRIM28, HNRNPA1L2, PDIA3P1, LYZ, CTSD, ARL2, DBN1, AHCY, CST3, SPANXA2-OT1, FTH1, CES1, RPL19, NBPF20, NT5DC2, TPM3, RPL41, IGHG1, P4HA1, PTMA,
H2BC14, SORD, TBCA, ATP6V1F, TOB2, PLOD2, GATC, GABARAP, TNIP1, MIR326, CSTB, ADRM1, H1-1, RALY, PELI1, PGK1, HSP90AA1, NUP107, CTSB, SOD2, TAF10, CXCL5, HNRNPA1P33, PPIB, GPX1,
RNU2-1, PHB2, DEK, RACK1, PTMS, HSD17B10, PFN1, CNOT2, PRELID1, ATP10D, MRPL51, RPL18A, SNORA73A, UQCRC1, CXCL1, RAB1B, RPL30, GPI, ATP6V0C, TUBB, RPL4, LDLR, DKK1, SLC25A39, RPS9,
TOMM22, SH3KBP1, RPLP1, HSPA8, PABPC4, RAP1B, ZBTB34, HNRNPU, ANP32AP1, HSPA7, HNRNPA1P10, FBL, RPL14, ATP5F1D, NME2, NDUFS5, EEF1A1, FGFR4, PDIA3, NUCLEOLIN, LINC01002, TNFAIP2, SSB, SLC6A14, YEATS4,
BOLA3, HMGN2, CD81, TUBB4B, SH3BGRL3, PSMA4, SPTBN1, C1orf115, PRDX1, NCOA4, ALDOC, MDM2, LOC442132, HSPD1, YBX1, DCXR, HNRNPH1, KRTAP5-1, RPLP2, AKIRIN1, RPS11, OGFR, SLC16A3, H3-5, IMPDH2,
NDUFV1, NFKB1, EIF3A, RANBP1, GSR, RPL10, RPS27, RPL35, GAGE12C, GSN, GUSBP9, KRTAP5-3, UBE2M, H1-5, MIR622, NACA, DNAJC8, PSMD3, RPL5, NBPF10, HSPB1, FNDC3B

Set: MIR517A OE human GSE20679 sample 2561
Study: GSE20679
